Tfap2A Branchio-Oculo-Facial Bofs Illuminates GSE108522 1
Homo sapiens, Enrichr library RNAseq Automatic GEO Signatures Human

Study: GSE108522
Set type: genes differentially expressed between conditions of a GEO RNA-seq study

Up-regulated or higher (250):
AASS, ABHD12B, AC007325.2, ACOXL, ADGRG2, ALCAM, ALPL, AMT, ANO9, AP1M2, APOE, ARHGEF34P, ARHGEF5, ATCAY, ATP2A3, AURKC, B3GALT5, B3GNT7, BEND4, C13orf42, C6orf132, CACNA2D2, CALB1, CAPN1, CARD11,
CARMIL2, CAVIN1, CCM2L, CD24, CD9, CDC42BPG, CDC50B, CDCP1, CDH1, CDH3, CFAP95, CHAC1, CHST4, CLDN6, CLDN7, CLU, CNMD, CNN1, CNTN1, COBL, COL14A1, COL1A1, CPNE7, CPZ, CRB3,
CRIPTO, CRYBG1, CTSC, CTSV, CYP26A1, CYP2S1, DBNDD1, DCLK1, DHRS3, DIAPH2, DMKN, DNMT3B, DPPA4, DUSP5, EDIL3, EGR1, EPCAM, EPHA1, EPHX3, EPS8L2, ESRP1, ESRP2, EZR, F11R, FAM124A,
FAM20A, FBXO2, FERMT1, FGF2, FGFR2, FGFR4, FLT1, FOXA3, FOXH1, FOXI3, GABRB3, GABRP, GALNT17, GALNT3, GARIN1B, GDPD2, GLB1L3, GNPTAB, GPC4, GPR176, GRB7, GRHL2, GRID2, GRM4, GRPR,
GRTP1, GUCA1A, HCN4, HERC5, HES3, HESX1, HHLA1, HLA-C, HLA-DPB2, HMCN2, HOOK2, HSPA2, HTR7, ICOSLG, IDO1, INKA2, ITGA6, KCNG3, KCNK6, KCNN2, KDF1, KIF1A, KIF5A, KIFC2, KLHDC7A,
KLRG2, LAD1, LAMC2, LARGE2, LCK, LHFPL4, LINGO1, LLGL2, LRAT, LRRK1, MACC1, MAL2, MAN1C1, MAP7, MARVELD3, MATK, MFGE8, MMP24, MRAP2, MUC3A, MYH14, MYO1E, MYO5B, N4BP3, NANOG,
NIBAN1, NIPAL1, NMNAT2, NMRK2, OCLN, OGDHL, OLFM1, OLFML3, PABPC1L, PACSIN1, PCDH1, PCDHGA11, PDLIM1, PDLIM3, PDPN, PGGHG, PHC1, PHC1P1, PIEZO1, PIK3CD, PIM2, PKP3, PLAAT3, PLAU, PLEKHG6,
PLPP2, PMAIP1, PODXL, POU2F3, POU5F1, PPL, PPP1R1B, PPP2R2C, PRODH, PRSS8, PYCARD, RAB3B, RABGAP1L, RAP1GAP2, RARRES2, RASGEF1A, RBM47, RET, RHBDF2, RHOF, SACK1G, SAMHD1, SCGB3A2, SCN4A, SCNN1A,
SERPINB9, SEZ6, SEZ6L2, SHANK2, SHFL, SHISA2, SIGIRR, SLC43A1, SLC4A11, SLC7A3, SMPDL3B, SNTB1, SORL1, SPINT1, SPP1, SRRM3, ST14, STEAP3, SYT2, SYT6, TENT5B, TERF1, THRB, TLE2, TMEM125,
TMEM158, TMPRSS2, TNFRSF12A, TNFRSF8, TRIM22, TRIML2, TUBA4A, TUNAR, UGP2, UGT3A2, UGT8, UNC13A, UNC5B, USP9X, UTF1, VIL1, VRTN, VSIG10, VWF, WNK2, YBX2, ZFP42, ZNF296, ZNF398, ZSCAN10

Down-regulated or lower (250):
AC013461.1, ADAMTS9, ADGRA2, ADORA2A, AFF3, AMOT, ANKRD1, ANP32B, ANXA6, ARHGAP28, ARHGDIB, ARK2C, ARRB1, ATAD2, ATOH8, ATP5F1E, BACE2, BARX1, BAZ1A, BCHE, BGN, BICC1, BMP5, CACNA1C, CCN2,
CD99L2, CDC42EP1, CDH11, CDK6, CDON, CENPV, CHMP3, CNRIP1, COL25A1, COL2A1, COL3A1, COL5A2, COLEC12, COMMD3-BMI1, CPE, CPED1, CRLF1, CST3, CTSK, CYYR1, DAB2, DACT3, DCAF12, DCLK2, DCN,
DDR2, DECR1, DIO3, DIPK1C, DLC1, DLX1, DLX2, DMRTA1, DNAJC1, DNAJC12, DOCK10, DUSP7, DZIP1, EBF1, EBF2, EDNRA, EIF1AY, EMILIN1, EMX2, EN2, EPB41L3, EPHB3, EPS8, ETS1, EYA1,
FAM107B, FAM110B, FAM171B, FGF17, FGF8, FKBP7, FLI1, FOXC1, FOXC2, FOXD2, FOXP2, FOXP4, FPGT, FREM1, FRMD6, FYTTD1, FZD1, GAS2, GDF7, GNG12, GRK5, GSTM3, GYPC, HAPLN1, HEY1,
HMCN1, HMX1, HPSE2, IDH2, IER3, IER5L, IGDCC3, IL13RA1, INKA1, INPP4B, ITGA8, ITGA9, ITPRID2, KCTD12, KCTD20, KHDRBS3, KIF26B, KLHL29, LAMA4, LEF1, LIMA1, LIMCH1, LMX1B, LPL, LRIG3,
LRRC17, LRRC61, LRRC8C, LUM, LYPD6, MAB21L1, MACROH2A1, MAML3, MAPK11, MDFI, MDFIC, MECOM, MEF2C, MEIS2, METRN, MIMS2, MME, MMRN1, NBL1, NBPF15, NBPF9, NID1, NQO1, NR2F1, NR2F2,
NRIP1, NRP1, OAF, OLFML1, PAG1, PARVA, PAX3, PBK, PCDH10, PCDH15, PCDH18, PCDH19, PCOLCE, PDE10A, PDE4D, PDGFRA, PDGFRB, PEAR1, PEG10, PGF, PHC2, PI15, PKNOX2, PLCB4, POU3F3,
PPM1F, PRR3, PRRT4, PRRX1, PRRX2, RAB31, RAB3C, RAD51C, RFTN2, RFX4, RHOBTB3, RHOJ, RIN3, RND3, RNF144A, S1PR1, SAP30, SCML1, SEMA3C, SEPTIN11, SGCD, SIRPA, SIX1, SIX2, SLC8A3,
SLIT1, SMYD2, SNAI2, SOX1, SOX6, SOX9, SP8, SPART, SPHK1, SPX, SRSF8, ST6GAL2, ST8SIA2, STARD8, STK40, SVIP, TAF9B, TANC1, TBX3, TFAP2A, TFAP2B, TIMP3, TIPARP, TMEM100, TMEM121,
TMEM132C, TMEM229A, TMEM231, TMSB15A, TNFRSF19, TNS1, TNS3, TRIL, TRIM61, TRIM9, TRPS1, TSEN34, TSHZ1, TWIST1, UBASH3B, UBE2E3, USP3, VASH1, VCAM1, WLS, WNT5A, WNT7B, WWTR1, ZBTB16, ZNF215
